Gene list: Tetracycline (hydrochloride)_HT-29
Species: Homo sapiens
Database: Harmonizome dataset Tahoe Therapeutics Tahoe 100M Perturbation Atlas
Description: Tetracycline (hydrochloride) perturbation in HT-29 cell line (Tahoe Therapeutics)
Set type: drug perturbation
Association: gene-drug perturbation associations by differential expression of gene following drug perturbation
Measurement: gene expression by RNA-seq

Increased expression (100):
PLAUR, VCL, RPL21, RPS12, MCL1, GPRC5A, HYOU1, HSP90AA1, SLC2A1, RPS3, STK24, ENO1, LDHA, ITGB1, NFAT5, EGR1, RAD51B, MSN, FOSL1, MYH9, C6orf132, NDRG1, SPRED2, ASPH, MKI67,
VIM, ZC3HAV1, CTTNBP2NL, MUC5AC, TOP2A, RPS17, SRRM2, GBE1, ATRX, RPS7, TPM3, BCL2L1, AKAP9, PDE4D, ESYT2, RABGEF1, HSP90AB1, JUP, ABHD2, RPL9, IL6ST, ARGLU1, DSPP, SMC4, RTN4,
PTP4A2, SAMD12, GOLPH3, ACBD3, PLOD2, WDR26, EHD4, MAPKAPK2, TPM4, APLP2, LATS2, ANK3, RIOK3, YWHAG, CLDN4, FLNA, MIDEAS, ERRFI1, CDK19, VEGFA, ACTR3, SRSF11, RPL17-C18orf32, RPLP2, CDC42BPA,
SLC35A3, SEPTIN9, PCBP2, KMT2E, PLK2, HMGB2, RPL37A, ARHGAP23, ZBTB20, SMAP1, SPRED1, CAPZB, ANP32B, IMMP2L, CSNK1A1, CYP3A5, TNS4, BCL9L, DOCK5, CHKA, UBE3A, SMYD3, ATAD2, OGT, MBNL1

Decreased expression (100):
- GAPDH (glyceraldehyde-3-phosphate dehydrogenase)
- AHNAK (AHNAK nucleoprotein)
- HSPA5 (heat shock protein family A (Hsp70) member 5)
- SLC12A2 (solute carrier family 12 member 2)
- TPT1 (tumor protein, translationally-controlled 1)
- KRT8 (keratin 8)
- LYZ (lysozyme)
- MYH14 (myosin heavy chain 14)
- PABPC1 (poly(A) binding protein cytoplasmic 1)
- RAD21 (RAD21 cohesin complex component)
- KRT20 (keratin 20)
- CD2AP (CD2 associated protein)
- ACTG1 (actin gamma 1)
- TAF1D (TATA-box binding protein associated factor, RNA polymerase I subunit D)
- LOC112694756 (uncharaterized LOC112694756)
- RTN3 (reticulon 3)
- EPS8 (EGFR pathway substrate 8, signaling adaptor)
- KDM3A (lysine demethylase 3A)
- RPLP1 (ribosomal protein lateral stalk subunit P1)
- IARS1 (isoleucyl-tRNA synthetase 1)
- S100A10 (S100 calcium binding protein A10)
- RPS19 (ribosomal protein S19)
- RPL35A (ribosomal protein L35a)
- PTMA (prothymosin alpha)
- RPS21 (ribosomal protein S21)
- RRBP1 (ribosome binding protein 1)
- SLC45A4 (solute carrier family 45 member 4)
- UBC (ubiquitin C)
- GMDS (GDP-mannose 4,6-dehydratase)
- NF1 (neurofibromin 1)
- EXPH5 (exophilin 5)
- ASTN2 (astrotactin 2)
- CANX (calnexin)
- RPL8 (ribosomal protein L8)
- RPL34 (ribosomal protein L34)
- HSP90B1 (heat shock protein 90 beta family member 1)
- RPS5 (ribosomal protein S5)
- EIF1 (eukaryotic translation initiation factor 1)
- AGR2 (anterior gradient 2, protein disulphide isomerase family member)
- KLF5 (KLF transcription factor 5)
- B4GALT5 (beta-1,4-galactosyltransferase 5)
- TRA2A (transformer 2 alpha homolog)
- TMEM65 (transmembrane protein 65)
- SLC7A11 (solute carrier family 7 member 11)
- KRT18 (keratin 18)
- S100A6 (S100 calcium binding protein A6)
- ACACA (acetyl-CoA carboxylase alpha)
- RBM39 (RNA binding motif protein 39)
- USP3 (ubiquitin specific peptidase 3)
- PPDPF (pancreatic progenitor cell differentiation and proliferation factor)
- ARF1 (ARF GTPase 1)
- RAB1A (RAB1A, member RAS oncogene family)
- H1-0 (H1.0 linker histone)
- SMAD3 (SMAD family member 3)
- RPS6 (ribosomal protein S6)
- CBL (Cbl proto-oncogene)
- PNRC1 (proline rich nuclear receptor coactivator 1)
- IGF2BP2 (insulin like growth factor 2 mRNA binding protein 2)
- RPS11 (ribosomal protein S11)
- TJP1 (tight junction protein 1)
- MLLT3 (MLLT3 super elongation complex subunit)
- RICTOR (RPTOR independent companion of MTOR complex 2)
- TMEM123 (transmembrane protein 123)
- HM13 (histocompatibility minor 13)
- GCLC (glutamate-cysteine ligase catalytic subunit)
- HDLBP (high density lipoprotein binding protein)
- ATF3 (activating transcription factor 3)
- RPS23 (ribosomal protein S23)
- RSL1D1 (ribosomal L1 domain containing 1)
- COG5 (component of oligomeric golgi complex 5)
- POF1B (POF1B actin binding protein)
- PEAK1 (pseudopodium enriched atypical kinase 1)
- PPIB (peptidylprolyl isomerase B)
- PIK3C2A (phosphatidylinositol-4-phosphate 3-kinase catalytic subunit type 2 alpha)
- LOC102724023 (glutamine amidotransferase class 1 domain containing 3B)
- DNAJC3 (DnaJ heat shock protein family (Hsp40) member C3)
- ABCC3 (ATP binding cassette subfamily C member 3)
- GNAS (GNAS complex locus)
- RPLP0 (ribosomal protein lateral stalk subunit P0)
- ASNS (asparagine synthetase (glutamine-hydrolyzing))
- CCNI (cyclin I)
- PTK2 (protein tyrosine kinase 2)
- NPR2 (natriuretic peptide receptor 2)
- BIRC6 (baculoviral IAP repeat containing 6)
- JUN (Jun proto-oncogene, AP-1 transcription factor subunit)
- FTL (ferritin light chain)
- ATP1B1 (ATPase Na+/K+ transporting subunit beta 1)
- ECT2 (epithelial cell transforming 2)
- RAB3GAP1 (RAB3 GTPase activating protein catalytic subunit 1)
- STAU1 (staufen double-stranded RNA binding protein 1)
- CTNNA1 (catenin alpha 1)
- EIF3H (eukaryotic translation initiation factor 3 subunit H)
- PARP4 (poly(ADP-ribose) polymerase family member 4)
- HMGB1 (high mobility group box 1)
- EPCAM (epithelial cell adhesion molecule)
- MMP7 (matrix metallopeptidase 7)
- UBL3 (ubiquitin like 3)
- RPL4 (ribosomal protein L4)
- PPARD (peroxisome proliferator activated receptor delta)
- EMP1 (epithelial membrane protein 1)
